# GNAT2

Organism: Homo sapiens
Source: Harmonizome dataset LINCS L1000 CMAP CRISPR Knockout Consensus Signatures
Set type: gene perturbation
Association: gene-gene associations by differential expression of gene A following perturbation of gene B
Measurement: gene expression by L1000 assay

guanine nucleotide binding protein (G protein), alpha transducing activity polypeptide 2. Transducin is a 3-subunit guanine nucleotide-binding protein (G protein) which stimulates the coupling of rhodopsin and cGMP-phoshodiesterase during visual impulses. The transducin alpha subunits in rods and cones are encoded by separate genes. This gene encodes the alpha subunit in cones. [provided by RefSeq, Jul 2008] (NCBI Entrez Gene Database, 2780)

Increased expression (249):
XIC, ZBTB16, SMC1A, TRIM22, ZMIZ1, AKR1C3, SEMA3C, LSM5, GNAS, DNAJA3, SERPING1, UCP2, FOXO1, PRAME, LGALS3BP, SLC7A1, NIBAN1, C1S, GRIA2, LUM, LRIG1, CYP4B1, TCF4, TCTA, GOLGA8A,
STAT1, TGM2, AKR1C2, UGDH, SEMA5A, SLC39A14, ZNF512B, BCAT2, RFTN1, CD74, BRD4, TNS3, LAMC1, TNS1, C1R, PCCB, SLC38A1, ABCA8, UBE2L6, ADGRL2, ARFGEF2, OXTR, PLTP, SOX11, DST,
C3, MTA1, AKR1C1, ZMYM2, PRTN3, SLC19A2, CLIC5, ALDH1A1, PFN2, IFI16, SLC24A3, SLC26A2, DPYSL3, GSPT2, ALB, CCDC86, WWC3, COL15A1, CAMSAP2, CXCL12, AQP3, APOD, PDE8B, TXNDC9, SUPV3L1,
IL1R1, SCGB1A1, NCOA2, PDGFC, GPNMB, MCCC2, FBXO21, MX1, CYTL1, TNKS, MT1M, AVL9, AGRN, TAF4, IFI27, WT1, AKAP7, LEPROT, PCMTD2, CXCL13, NCOR2, ARID1A, CHD7, ARID5B, SEC14L1,
MKNK2, MFAP5, GGH, ITM2A, COL6A2, FZD7, TSPAN7, EPB41L2, FBLN1, TMEM131, MSLN, KANK1, LRRC17, TP63, GULP1, CCN3, NEO1, CLPX, WNK1, CREBBP, DEPP1, ITIH5, ADNP, FKBP4, SMG7,
AGT, SPEN, CDK13, UBA1, MS4A3, CFB, BPTF, STC2, SERPINB3, FAM193A, TLE4, H2AJ, TIMP3, CRISP3, SYNE3, AQP1, PLXNA1, FAXDC2, NEDD4, SCARB2, FASN, ELANE, SLC30A1, C14orf132, C1RL,
LAMA5, AFF1, XPO7, COL14A1, NFE2L1, C1QB, IRS2, VPS13C, DYNLL1, SECISBP2L, GABRE, TSC2, DMD, NTRK2, ENTPD4, ZNF281, ELMO1, GYS1, GREB1, DCN, DOCK9, MYH10, HCRT, FGG, ZFP36L2,
HERC2, FGB, KRT23, SMARCC2, SACS, CFTR, OBSL1, TGOLN2, NID1, FGA, STAT6, TGFBR3, KCTD9, FZD6, TGFBR2, TMCC1, KIF2A, LRP4, YTHDF1, B4GALT5, PIK3R1, TGFBRAP1, KCNK3, RGS5, USP9X,
GARS1, FNDC3B, PRKD2, SERPINA1, SNTB1, CLCA2, MINPP1, SLC38A2, LGR5, ACSL1, DDX3X, NDFIP1, MAP4K5, DEPTOR, RERE, JAG1, PRRC2C, SEPTIN7, ST6GAL1, TUT4, MCCC1, AP3D1, MBNL1, SRGN, SEC24A,
SLC35E2B, SYBU, DAAM2, PLD3, PLSCR4, ZNF532, SEL1L, USP6NL, COL16A1, AKAP11, HDAC4, ACKR1, CCL20, RRS1, IRS1, NELL2, GARRE1, CYB5R2, EFR3A, RFC3, MPRIP, PDLIM1, ZBTB1, PPL

Decreased expression (250):
RPS4Y1, LTF, HPRT1, TFF1, ATG3, PUF60, KDM5D, AGR2, HMGCS1, SLC4A4, VNN1, FCGBP, NPIPB3, RFC2, EIF1AY, FST, CXADR, SERPINB6, GPX1, MLF1, AKR7A3, AK4, JPT1, ID3, MRPS16,
LAMP5, BPHL, CX3CR1, LGALS1, AKR7A2, F2RL1, ZNF721, DDX3Y, NPR3, BIRC5, RNASE6, DHDDS, PTPRN2, ABCC3, SLC47A1, RAB25, CARHSP1, AKR1A1, KRT19, GINS2, CD58, ACOX2, DKK1, GAL, NQO2,
BBOX1, IL17RB, CCDC85B, FBP1, PPP1CA, CD14, KRT7, LTA4H, S100A14, TPM4, S100P, HMGB2, EEF1D, GUK1, EIF3I, GPRC5A, EZR, TUBB2A, SEL1L3, CEACAM5, ANXA6, TMC5, SPINT2, SERPINB5, MMP7,
SIVA1, CHST15, MLPH, PRKAR2B, SMCO4, SDF2L1, ARRB2, CLEC11A, PDCD6, ASS1, AP1M2, COLEC12, CEACAM6, EDN1, CD86, FCN1, RSL1D1, FXYD2, DAZAP2, RNF167, NARF, FCGR2B, FGF13, CYB561, ENO1,
GLO1, F12, ELF3, KCNN4, MDK, LGALS2, CLIC1, TNFSF13, CD300A, DNTT, SLC15A2, PCSK1N, SPATS2L, RGS10, RNASEH2A, POLR2L, CD59, POLR2J, TSPAN1, ELP5, EDF1, RMND1, LGALS4, RBM3, CRK,
KLF6, VAMP8, DNAJC12, PCP4, ZNHIT1, ICAM2, ANXA2P2, RBM47, GUSBP3, INSM1, CGA, MRPS18B, ATP5MC2, POLE3, NEBL, PGAM1, MGP, HEY1, RCBTB2, LRRC37A3, TRMT2B, EIF4EBP1, LSR, GSTT1, MARCKSL1,
NUSAP1, FGR, PRR11, U2AF1, PIPOX, COG7, MS4A6A, CASP1, EPCAM, RPL14, NVL, MRTO4, DMBT1, TMEM176A, OAZ1, SET, EVL, NDUFS6, ACTA2, ERP29, ABHD11, PALLD, NREP, BLVRB, SULT1C2,
UPP1, LSM4, SLC1A3, AURKA, LAT2, CLDN7, TSPO, ANOS1, PPT1, IL10RB, RAP1B, KRT8, KCNJ15, POLR2C, IMPA2, DDR2, TSPAN8, PDE4B, SLC17A3, IFT57, BIRC2, DACH1, GPX4, NANS, CD48,
COL10A1, PTTG1, KYNU, PRDX1, RPL35, NRIP3, RPS14P3, SYT17, HPCAL1, CLDN4, MICA, LY86, FPGS, PON3, GTF2H3, NPM3, MT1F, RPS5, ST6GALNAC5, MID1, CGRRF1, KDELR3, GLIPR1, RAB40B, ITGAE,
GBA3, FERMT1, TRAPPC3, DNAJC7, ATP8B1, ADH5, CAPZB, ALDH3A2, CENPX, CRLF1, CLDN8, BSPRY, AIF1, FABP7, UQCRC2, LST1, SHTN1, FPR1, RPS6KA1, PFDN5, SLC16A3, SLC25A5, LPCAT1, RIOK3, S100A10

Link: https://ncbi.nlm.nih.gov/gene/2780
